Organism: Homo sapiens
Source: Harmonizome dataset Tahoe Therapeutics Tahoe 100M Perturbation Atlas
Set type: drug perturbation
Association: gene-drug perturbation associations by differential expression of gene following drug perturbation
Measurement: gene expression by RNA-seq

Increased expression (100):
HSP90AA1 ERRFI1 HSP90AB1 DST GBE1 CAPRIN2 STAT1 EHBP1 CXCL8 MACF1 PARP14 HSP90B1 EIF2AK2 ZSWIM6 KCNMA1 CADM2 HOMER1 TXNIP PSD3 PDE10A EIF4G1 DNAJC5 TRIP12 BNIP3L SPAG9
FMNL2 CFAP299 OSBPL8 HNRNPA2B1 SDC4 ASCC3 SYNE2 SUPT16H CLTC SON SDCCAG8 BIRC3 ITPR2 TMSB4X MCTP1 TPM3 EREG SEC24A JUN ZBTB38 SRRM2 HDLBP RAPH1 OAS3 ARIH1
PAPOLA EEF1A1 WWTR1 POLA1 PHLDB2 P4HA1 CSMD3 GLS2 ADGRG6 IGF2BP2 ADARB1 MGAT5 PLK2 SMC4 ATP2B4 ENO1 ZEB1 SPTAN1 HSPH1 SLCO1B3 PRELID2 ZC3H11A GOLGB1 HSPA8 BICD1
ATP1B3 SOX9 GPHN TTC3 MTHFD2 DNAJA1 PRKDC XRCC5 MB21D2 INTS6 PPP1R15A TRIM55 BRD2 IARS1 CDK6 ARHGAP5 NASP LDHA NPAS2 NEK10 RAB27B GNGT1 SMG1 TFPI HSPD1

Decreased expression (100):
VIM, MT2A, RPL35A, TMSB10, NFAT5, GPRC5A, RPS6, TPT1, POTEF, SCD, RPLP1, GAPDH, RPL31, ZMYND8, RPL37A, ACTG1, RPS8, MT1X, RPL26, RPS29, HMGA1, FTL, WSB1, RPL38, EPHA4,
RPLP2, RPS19, RPL23, PTMA, RPS23, TSC22D1, RPS14, RPS16, RPLP0, RPS27A, EFNA5, RPS25, RPL34, KHDRBS1, RPL8, GNB1, RPS13, RPL9, RAI1, RPL36, RPL36A, ANKRD12, MT1E, PNISR, PTP4A2,
TIMP2, RPS21, S100A9, KLHL24, RPS10, RPS24, RPS3, RPS17, RPL37, IMMP2L, EZR, RPS11, SEMA3A, RPL12, KPNB1, TNS3, UBE2D2, CD44, FTH1, RPS27, S100A6, GCNT2, SRGAP1, LGALS3, MYOF,
RPL27, NR2F1, RPL13A, TOMM20, N4BP2L2, RPL5, CLIP2, ANKRD28, CELF1, GCC2, RPL27A, RPL35, BRWD1, TNFRSF10D, RPS20, EIF1, RPS28, SLC25A36, FOXK1, BMPR2, KLF6, TNFRSF6B, HLA-E, RTN4, RPL7A

Gene list: MK-3903_MIA PaCa-2
MK-3903 perturbation in MIA PaCa-2 cell line (Tahoe Therapeutics)
